Gene set: BRD-K15716662_-666_MCF7_6.0_h_10.0_um
Species: Homo sapiens
Database: Harmonizome dataset LINCS L1000 CMAP Signatures of Differentially Expressed Genes for Small Molecules
Set type: small molecule perturbation
Association: gene-small molecule associations by differential expression of gene following small molecule perturbation
Measurement: gene expression by L1000 assay

Increased expression (85):
1060P11.3, ADAM10, ADD3, ALDOC, AMDHD2, APOBEC3G, AREG, ARPP19, ATF3, ATP11B, BHLHE40, BTG2, CAMK2N1, CCNB1IP1, CCNG2, CD24, CDKN1C, CFB, CITED2, CTTN, CXCL8, DDC, DDIT3, DDIT4, DHRS2,
EMP1, FADS1, FKBP1B, FSD1, GCH1, GPM6B, GSTM3, H1-0, H1-10, H1-2, H2BC5, HMOX1, ICAM1, ID1, ID2, IDI1, INSIG1, JUN, KDM3A, KLF2, KLF4, KLF6, KLHL24, KRT17, KRT23,
LDLR, MT1E, MT1F, MT1G, MT1H, MT1X, MT2A, MYC, NAMPT, NDRG1, NEAT1, NFKBIA, PDE2A, PHYH, PLEKHB1, PLEKHJ1, PLPP3, PROM1, RAB11FIP1, RHOB, S100A14, S100A7, S100A8, S100A9, SAT1,
SERPINB2, SST, TFF3, TMEM45A, TSC22D3, TUSC3, TXNIP, UGCG, VEGFA, WSB1

Decreased expression (36):
- ADGRA3 (adhesion G protein-coupled receptor A3)
- ALDH3A1 (aldehyde dehydrogenase 3 family member A1)
- ANKRD10 (ankyrin repeat domain 10)
- ATF5 (activating transcription factor 5)
- AUTS2 (activator of transcription and developmental regulator AUTS2)
- BCL11A (BCL11 transcription factor A)
- CADPS2 (calcium dependent secretion activator 2)
- CCNF (cyclin F)
- CDC25A (cell division cycle 25A)
- CDC42BPA (CDC42 binding protein kinase alpha)
- CEBPA (CCAAT enhancer binding protein alpha)
- CNOT4 (CCR4-NOT transcription complex subunit 4)
- COL4A5 (collagen type IV alpha 5 chain)
- CRYBG1 (crystallin beta-gamma domain containing 1)
- CSTA (cystatin A)
- DENND1B (DENN domain containing 1B)
- DKK1 (dickkopf Wnt signaling pathway inhibitor 1)
- DUSP22 (dual specificity phosphatase 22)
- FASTKD5 (FASTK mitochondrial RNA regulator 5)
- HSPA1A (heat shock protein family A (Hsp70) member 1A)
- HSPB8 (heat shock protein family B (small) member 8)
- JADE2 (jade family PHD finger 2)
- KIAA0485
- KIF14 (kinesin family member 14)
- LSM14A (LSM14A mRNA processing body assembly factor)
- NACC2 (NACC family member 2)
- PON3 (paraoxonase 3)
- SSR1 (signal sequence receptor subunit 1)
- SUV39H1 (SUV39H1 histone lysine methyltransferase)
- TBC1D9B (TBC1 domain family member 9B)
- TFPI2 (tissue factor pathway inhibitor 2)
- TGM2 (transglutaminase 2)
- TOR1A (torsin family 1 member A)
- TSEN2 (tRNA splicing endonuclease subunit 2)
- UBE3C (ubiquitin protein ligase E3C)
- ZSCAN31 (zinc finger and SCAN domain containing 31)
